Naltrindole-Hcl
Homo sapiens, Enrichr library LINCS L1000 Chem Pert Consensus Sigs

Set type: genes differentially expressed after treatment with a drug or compound
Resource: https://maayanlab.cloud/sigcom-lincs/#/Download

Up-regulated or higher (247):
ABI1, ABL1, ACAT1, ACSL3, ADIRF, AHSP, ALAS2, ANG, ANK2, ANKRD28, ANO3, APOH, APOM, AQP1, AQP4, ARID5B, ARPC3, ASAH1, ASNS, ASS1, ATF5, ATP5MC2, ATP8B4, ATXN10, BBOX1,
BCL7A, BEX1, BLVRB, BSG, C7, CA12, CAMK2N1, CAP2, CAPN6, CAPNS1, CAST, CCL5, CCN2, CD320, CEACAM1, CES1, CHL1, CHST2, CIAO3, CLIC5, CNN3, COL2A1, COL6A2, COL6A3, COLEC12,
COMT, COPZ1, CRYAB, CRYL1, CSRP2, CTSE, CUBN, CYP2E1, CYP51A1, DNAJA3, DPYS, EDNRB, EFEMP1, EHD3, EMP1, EMX2, EPB42, EPS8, EZR, F3, FABP1, FABP5, FADS2, FAM107A, FBLN1,
FCER1G, FCGRT, FDPS, FGF9, FLRT3, FOXN3, FRMD4A, FRY, FXYD3, GATM, GJA1, GNAI1, GNLY, GOLIM4, GPC3, GPER1, GPRC5A, GSAP, GSTA4, GYPC, HBD, HCLS1, HK1, HLA-DMA, HLA-DQB1,
HMGCS1, HOXA10, HOXA11, HPGD, IDI1, IFIT3, IFITM2, IFITM3, KANK1, KAT6B, KCTD12, KLF10, KRAS, KRT23, KRT7, LAMP5, LMO2, LMO4, LTBP1, LXN, LYRM4, MAGEA3, MAGEA6, MCTP1, ME1,
MET, MFNG, MNAT1, MOXD1, MSMO1, MSRA, MT1E, MT1F, MT1G, MT1H, MT1HL1, MT1X, MT2A, MTMR11, MXRA5, MYO10, NAV3, NBL1, NDNF, NEDD4, NETO2, NREP, NRGN, NRN1, NUPR1,
OSBPL10, P3H2, PAIP1, PARVB, PCDH17, PCDH9, PDGFC, PDZD2, PENK, PF4, PFKL, PGC, PHYH, PIP5K1B, PKN1, PLBD1, PLD3, PLEKHF2, PLEKHM1, PLG, PLK1, POLR2I, POSTN, PPARG, PPP1R3C,
PRDX2, PRF1, PRR15L, PSMD13, PTER, PTGER3, PTGER4, PTN, PTPN18, PTPRN2, R3HDM2, RAB14, RAD51C, RHOB, RHOBTB1, RMND1, S100A2, S100A8, SCGB1A1, SCGB1D2, SCGB2A2, SF3A2, SFTPA2, SFTPC, SFTPD,
SLC16A4, SLC27A2, SLC35F2, SLC38A1, SLC3A2, SLC4A1, SLC4A4, SLIT2, SMARCA2, SMS, SNCA, SNRPF, SOX11, SPART, SULT1C2, SYBU, SYT1, TAL1, TAOK3, TBXA2R, TCF12, TCF21, TCIM, TEK, TGFB3,
TGIF1, TIPRL, TLR4, TM4SF1, TMEM100, TMEM158, TMT1A, TNC, TPD52, TPSAB1, TPSB2, TRAPPC6A, TRIB2, TRPM4, TSPYL5, UBE3B, WEE1, WIF1, WSB1, XAF1, XK, ZHX2

Down-regulated or lower (243):
ABCC10, ACKR3, ACTN1, ADCY1, ADD3, ADGRG6, ARL4C, ASCL1, ATF1, ATG3, ATP6V1D, ATP8A1, ATP9A, BCL11A, BCL2, BEX4, BHLHE41, BIRC3, C1QBP, CADM1, CASP10, CBFB, CBLB, CCL20, CCL21,
CCN1, CCNE2, CCR7, CD200, CD69, CDKN2C, CEACAM5, CEBPZ, CHGB, CHIC2, CHPF2, CHST11, CLDN10, COQ8A, CP, CPS1, CRISP3, CTSV, CTSZ, CXCL12, CXCL2, CXCL8, CYB561, CYCS, DCUN1D4,
DDX21, DIPK1A, DLD, DNAJC12, DNMT3B, DPY19L1, DSG3, DUSP4, EEF1A2, EFHC2, EGLN3, EGR2, EML3, EPPK1, EREG, EXOSC4, EZH2, FABP4, FAM13B, FAT2, FBXO11, FCGBP, FOS, FOSB, G0S2,
GABRE, GALNT1, GALNT12, GALNT3, GCG, GLA, GNAS, GOLGA8A, GOLGA8H, GPM6B, GREB1, GSTT1, HBE1, HEBP2, HIRA, HLTF, HMGB3, HNRNPAB, HOXC4, HOXC6, HSPA1A, IFT20, IGFBP4, IL1B, IRAK1,
ISYNA1, ITGAE, ITGAV, JAG1, KAZN, KDM3A, KIF2A, KLK10, KLK11, KLK13, KRT14, KRT18, L1CAM, LAGE3, LEFTY1, LGALS3BP, LIPG, LITAF, LY6D, MAF, MAOA, MAP7, MARCKSL1, MFAP5, MLF1,
MMP12, MOCOS, MRS2, MSX1, MTCH1, MTMR1, NAMPT, NCOA3, NEUROD1, NLGN4X, NLRP2, NMU, NNMT, NOTCH2NLA, NPRL2, NR4A2, OGT, OPN3, P4HA2, PAEP, PALLD, PAXBP1, PCMTD2, PCP4, PCSK1,
PDGFRL, PDZK1IP1, PELI2, PER2, PGAM1, PGD, PHC1, PHTF2, PIGG, PIK3C3, PIK3R4, PITX1, PLA2G2A, PLOD2, PNN, POGLUT2, POLD4, POLE3, POLG2, POLR1C, PPA1, PPIF, PPP1R13B, PREPL, PRKACB,
PROM1, PSMA7, PTPRE, PUM1, RAP1GAP2, RAPGEF2, REG1A, REG1B, RFX5, RGS17, RGS5, RHEB, RPL10, RPS6KA5, RTN1, RUNX3, S100A7, SC5D, SCG2, SCG5, SCP2, SERPINA5, SERPINB3, SERPINB4, SERPINB9,
SGK1, SIK1, SLBP, SNAI2, SNX7, SOWAHC, SPEN, SPINK2, SPSB1, SPTAN1, SREBF1, SSR4, SST, STAT3, STAT5B, STAU1, STK17A, SUSD6, TAF7, TCN1, TENT5A, TFPI2, TGFBI, THAP11, TMX4,
TNFRSF10B, TOR1A, TOR1B, TP53BP1, TPM2, TREM1, TSKU, TUBB, TUFT1, UNC119B, USP25, VAMP1, VCAM1, VEGFA, WNT5A, XYLT1, ZNF207, ZNF512B
